# CRCGN012_HEPG2_24H:D01

Organism: Homo sapiens
Source: Harmonizome dataset Carcinogenome Chemical Perturbation Carcinogenicity Signatures
Set type: small molecule perturbation
Association: gene-small molecule perturbation associations by differential expression of gene following small molecule perturbation
Measurement: gene expression by L1000 assay

3-chloro-4-(dichloromethyl)-5-hydroxy-2(5h)-furanone 41.0 um perturbation at 24 h in HEPG2 (Carcinogenome)

Increased expression (725):
CDPF1, FRS2, MCOLN1, BLCAP, H2BC21, KLHL21, ABHD4, FASTKD5, H2BC12, FOSL1, KHDC4, TXNRD1, CLPX, GOLT1B, LRP10, TBPL1, NR1H2, CSK, TWF2, RPP38, RNASE7, INPP1, ADRB2, TERF2IP, SMIM40,
DNAJB2, TP53BP2, GADD45A, ALAS1, TRIM13, SGCB, DUSP14, PMAIP1, TESK1, IER3, KDM5A, SESN1, CAB39, TIMP2, SMNDC1, CCNA1, DNTTIP2, SQSTM1, HSPA1A, GNAI1, ZBTB35, CPSF4, UBQLN2, CGRRF1, EAPP,
CBR1, PAF1, CHERP, NUP58, ARID5B, DNMT3A, H1-2, UBE2Q1, BAG3, PRKCQ, PIK3CA, MED17, RIPK1, KIF5C, P4HTM, ABL1, SOX2, CYCS, PRKCD, EED, KEAP1, PRR15L, FBXL12, CDKN2AIP, FOXO4,
PMM2, ATP6V1D, TAF13, SMAD3, LGMN, TNIP1, KITLG, KANSL2, ZNF180, GTPBP8, ATP11B, SLC27A3, HSPA1B, SNIP1, RBM22, ZNF394, TOMM34, DOHH, ZNF589, MINDY1, TENT4A, BRD2, YME1L1, BACE2, FOXD1,
KCTD5, CASP2, H2AC19, ZNF557, MMAB, TMEM109, VPS11, CRKL, ZNF79, H2BC9, H2BC4, TRIB1, ELF4, RAB38, RNF25, PPIE, PDCD10, PLA2G4A, CIRSR, AFF4, PNKP, PPRC1, PPP1R13B, ZFPM1, STX1A,
THAP11, H2AC6, IPO13, GTF2B, CHRFAM7A, EMC3, YAP1, SOCS2, NSUN3, STX4, H2AC7, ODR4, SP140, CHMP5, THSD1, R3HCC1L, ZNF395, ASB7, CLK3, H2BC5, ZNF227, MRPL49, MMADHC, C2CD2L, TLK2,
DUSP11, WDR47, YTHDF1, MYNN, ZNF225, PRPF3, OSER1, ANKMY2, RBM48, THAP1, CHAC1, CYTH2, ARNT2, CYSLTR1, MMP1, TDP2, PDE5A, AP1G1, ZBTB3, CDK7, TMCO1, CCNT1, BIRC2, ZNF45, TUBB6,
GADD45B, ECD, SLFN12, RSRC2, KCTD9, PTPN14, TRIM36, RIPPLY2-CYB5R4, DUSP6, EGR1, PHF1, LCOR, ZNF35, IKZF5, NRBF2, ARHGAP28, TFIP11, HSPB3, TNFAIP8L2-SCNM1, DSTYK, CCND3, CTSL, RUSC2, MYC, INPP4B,
H2BC14, BPNT2, XPO4, ELAC2, CXCR4, ZNF574, RTF2, SF3B4, PKD2L2, MED15, ZNF14, QRICH1, CCL2, MXI1, NR2C2, ETS1, SMURF1, TMSB10, PLP2, IP6K2, JMJD6, POM121C, PIGB, H2BC3, HOXA10,
OXSR1, VPS4B, GRN, ELK4, ERCC3, DGKB, ZNF155, BRF2, FAM246A, SLC30A4, BTG3, WDR26, KIR3DL2, MICA, GBX2, GPATCH2L, LPAR3, STIMATE, ARL4C, ELL2, ATG5, RAD52, OSGIN1, PLEKHO2, PPP1R2C,
GZMM, PHLDA2, MDM2, STYK1, RPF1, RASAL2, LSG1, BAD, MLLT11, ZNF322, TCF21, EOGT, ZKSCAN4, DNM1L, RGS20, PARP6, CCDC28A, TBC1D15, HMOX1, TXNL4B, BFSP1, MAP7D1, ASB6, FUT1, SH2D2A,
TRIM2, ARPP19, PYGO1, LINS1, IER2, VCPIP1, CAB39L, LOC128125814, ESS2, BRMS1L, NME8, DMTF1, PLK3, UBXN7, CNOT4, ZNF195, SERINC1, AVPI1, DERL2, TCERG1, SH3BP5, WDR44, TFAP2A, ULBP2, FOXL1,
GPD2, STIP1, TSPYL2, BUD31, ATG101, TEX10, BNC1, KLRB1, FBXO46, H2AC25, IER5, DYNC1LI1, YTHDC1, RNF6, GAN, RINT1, ZMYM5, NUMA1, CACNA2D1, TBP, P2RY1, DDX23, CYP4F11, PROCR, MTPAP,
TAF1C, ID2, KAT6A, HCFC2, ZBTB39, SMG8, NOL3, ERN1, TIGAR, IST1, NOLC1, MKRN1, PUF60, ELOVL4, EMC7, POLR2A, NAB2, OR2B6, TENT5C, BBS4, RPL39L, SKIL, ADNP, LGALS12, FZD7,
ASB8, P2RX2, ADRM1, CSNK1G1, SMIM29, FCMR, HTRA1, DYRK3, GPR68, HINFP, OTUB1, HSD17B3, AKAP5, CENPC, C2CD2, SHB, MTCH1, ZNF804A, GCC1, BCAS2, ABCF3, PCDHGA11, CIAO3, PRKG1, SIRT1,
ROBO3, EDC3, RSF1, GABRE, ZNF263, CBR3, RGPD8, KPNA5, LIN37, PELO, JHY, CBLL1, SLC3A2, SRP14, H2BC17, ZNHIT2, TRAF6, GPER1, PRKG2, CDK11A, RASSF9, GADD45G, TBX5, IGF1R, CEMP1,
ZKSCAN5, ZNF442, ZNF362, IL10RA, BRDT, MMP13, RLN1, ARIH1, SLC38A2, CLCA4, PLA2G2F, BECN1, KLHL1, YPEL5, EPN3, CPM, HECA, SUPT5H, BMS1, EP300, SYF2, MYEF2, KLHL24, NEO1, PCGF1,
MORC3, LBHD1, UBN1, LTB, TNFRSF10D, BTN2A1, RAB1B, RAB30, ZBTB11, UCP1, HEXIM1, ARCN1, MOK, ZNF549, TOB1, TLR3, JAG1, H1-1, IMPA1, MED18, NXPH4, RPGRIP1, NAXD, FBXO28, TEX12,
THAP3, BANK1, TCIRG1, PPM1D, CRY2, RRN3, CPLX3, LMTK2, ICAM5, PTMS, SEMA3D, KLRC4, AP4E1, TMEM87A, ABI1, BCAP31, KLHL20, HOXA2, SSTR3, MAD2L1BP, PSMD9, ZNF384, BMP2, POU4F3, TMEM115,
KMT2D, CCNL1, TAPT1, RABIF, DERL1, HOXA1, FABP2, TRIM21, SNRPA1, MS4A12, SENP5, HERC6, ATP6V1E1, ZNF212, ZFP36, UVRAG, TNFRSF13B, CDC25A, ZNF208, CCN3, ATG16L1, VEZT, ZNF136, GPR25, PMCH,
HSF2, ZNF222, EPHA3, NACA2, GUCA2B, C6orf89, ZBTB40, ANKRD37, BCAM, NVL, NMT2, PLEKHF1, AKAP17A, ZMYM2, MBTD1, ADM, KBTBD2, PRDM10, DRD1, PPY, ILRUN, PEX11A, MMP24OS, POLR3F, MC3R,
PRLH, SNX13, IMPG1, PURG, THAP7, GNL2, CNPY4, ZNF226, DNAJB4, IL11, MRM3, CCDC121, LOC124906280, BMPR2, DUSP7, NKRF, SHC1, FBXO7, CCDC59, TUFT1, CCR6, MAFG, H4C15, TTI2, GTF3C4,
DOK2, STEAP1B, BAHD1, YJU2B, SART1, P4HA2, RNF125, MICALL1, IGHMBP2, UTP3, CAMSAP2, SPATA1, VSX1, H2AC4, HHLA2, CHKB, EMSY, CHEK1, CIC, RPS6KA1, FAM53C, ZNF654, KIR2DL4, HPS6, PHF20,
IDS, HSPA1L, PRMT8, CBFA2T2, GJD3, IRGC, ARPC2, MRPL18, OTULINL, PSORS1C1, NGRN, PMS2, HDAC2, CEP97, RND1, TIMM50, ZNF675, IFRD1, GCNT2, NPIPA6, LRAT, SOX30, TRMT112, DPF2, GPR18,
HUS1, STX3, ELOC, CASS4, MTMR6, OTUD7B, ARHGEF12, UBE2H, H2AC11, ZNF44, UFD1, KHDC1L, CNPPD1, ZNG1A, DMRT1, EN1, PTS, EPHA5, FKBP14, NHLH2, MBD1, KHDRBS2, FEZF2, MALT1, SCAI,
CTCF, GPR63, IKBKE, BLZF1, RNF115, SOX14, MEST, WDR73, SPSB1, S1PR5, EVI2A, FGFR2, ATP6V0C, TBCC, TAF11, ACTR8, ZNF780B, IRX4, TLN1, PI3, GCLC, PYHIN1, RALB, ATP6V1G1, MS4A1,
IFNAR1, ATF7, TES, LARP6, BDNF, DNAJA3, RIOK2, SPIN2A, FOXF2, SYNC, GJB5, SYNPO, SNX15, THAP9, ARID3B, SOX15, PHLDA3, RB1CC1, SFRP5, IL26, HTR3B, PAFAH1B2, SYN3, HEXA, TCTA,
BRD1, CHN1, ZNF492, MSTO1, BBC3, KIR3DL1, MAP3K14, H2BC11, ARPC5L, PLEKHH3, JUN, IL3RA, TSC22D3, PRKRIP1, THAP10, KAT6B, NABP1, CD6, WLS, DGKE, KIR3DL3, NOP2, DSE, EFNA2, ERCC5,
SRP19, TM9SF2, TRIP12, E4F1, RBMS2, SLC44A4, CD44, MYZAP, ZNF184, IMPG2, CYTH3, TOE1, HLA-E, MTMR2, PDE4D, MON1B, MAFB, HDAC5, ACBD3, ZNF235, FUCA1, ARL15, MMP9, PEDS1, TMBIM6

Decreased expression (433):
HMGA2, TCTN1, TIMM9, ETFB, PYCR1, UBE3C, PCCB, NIPSNAP1, USP6NL, MELK, RPIA, CNDP2, PCK2, PSMG1, C2CD5, ZDHHC6, POLE2, ANXA7, LBR, PLEKHJ1, LDHD, B4GAT1, SLC5A6, SCCPDH, PGM1,
PECR, AKR7A2, TRAPPC3, PLS1, LPGAT1, FDFT1, DECR1, ERO1A, EIF4EBP1, DHRS7, HEATR1, SLC25A13, PCBD1, GALE, TRAK2, LSM6, DSG2, SACM1L, LOC124907782, ZNF318, DAG1, PROS1, CHEK2, SLC2A6, MYBL2,
NR2F6, RSU1, BNIP3, TRAP1, ENOPH1, NNT, MRPS16, SOAT2, GAA, ITGB5, NT5DC2, ISOC1, PYGL, HMGCS1, PXMP2, MAP4K4, PIP4K2B, LYPLA1, HS2ST1, TPM1, INTS3, CCNA2, ACOT9, STMN1, ASCC3,
PHKB, PEPD, RUVBL1, TM9SF3, MTA1, TOP2A, PHGDH, AARS1, NUP85, COG2, HADH, KIF15, MRPL12, SUV39H1, LRRC20, GPHN, CEBPA, DPYSL2, TARBP1, ZMIZ1, PSME1, ECH1, SLC2A10, TMEM97, SERPINA5,
MTERF3, FGG, PMS1, ZW10, CRTAP, SLC1A4, ACOD1, NDUFS7, AMT, VCAN, PPP2R3C, RBBP4, POLA1, HMGCR, POLR2I, MRPL23, NPM3, SHMT1, EGF, PGAM4, GCSH, DNPH1, SIPA1L1, CDK4, DNAAF2,
AGL, COG4, DERA, FGL1, TFDP1, SLC35F2, ASPSCR1, LSM7, ICMT, TESC, MTHFD1, PRAF2, MAPK13, RHOT1, PGLS, CPNE3, STRA6, CPZ, NENF, ACO1, FKBP3, TTC28, CLIC4, KYAT3, ZMYM4,
ISLR, SEPTIN8, CRISPLD2, MECR, MYL9, CADPS2, DHFR, GLDC, STK25, PEG10, APOM, STAP2, AURKB, NFIL3, NBAS, ANXA6, AKR7A3, UGT2B28, UROS, CARS2, ASL, LOC102724560, BTBD2, AP5M1, KDELR2,
PDIA5, FAM216A, MEX3D, GLRX5, DCN, TLCD3A, APOH, ARID3A, APOC3, RAB15, AACS, ICAM2, SLC30A9, RABAC1, TIMM17B, DENND5A, ITFG1, FGA, FGB, PDE6D, ATP5MC1, ITIH2, TMEM50A, NAV2, PPARG,
TRAPPC12, PFAS, BLM, GINS2, WNT2, TEDC2, PSME2, C1RL, SERPINF1, ATP5PD, QTRT1, DMAC2L, TPCN1, ANKRD28, TBC1D3G, ENDOG, TMEM147, ACOX2, FRAT1, PPP4C, TTC27, TERT, DHRS4, CHMP4B, CSTF3,
RPA3, NISCH, MTCH2, DPYD, LMNB1, MSH2, SNX17, ASF1B, SLC35B1, AHSG, NSF, GAS2, PEBP1, FNBP1L, ANKRD17, GALK1, ARF5, PIGF, RECK, KIAA0586, PSAT1, REV3L, ATIC, NID1, MPHOSPH9,
PKIG, R3HDM2, SKIC8, KDM1A, SERPINA3, TRIOBP, ELAVL1, MYCBP, RGN, TIA1, PDGFRA, EPB41L2, AGMAT, TFB1M, DENND10, SLC9A8, QPRT, CYBA, HBQ1, NANOS3, IFNGR2, PRSS2, APOA2, ISOC2, TRIP13,
THADA, FGFR4, MIS18A, ELP4, GSTM2, RASSF4, ARL6IP4, IGFBP1, INTS8, HEATR3, TBC1D16, TMEM176A, DNAJC10, SLC25A10, CHIC2, TTF2, SLC37A4, MAP2K2, AZGP1, SERPINC1, SEC61A1, PLK1, ACOT2, CRYZ, PAICS,
EMC9, MACF1, COMMD10, ICAM3, ZNF586, ACADM, SPDEF, CTNNBIP1, RBMX, PSRC1, PPIC, IFRD2, DAZAP1, MSH6, PFKL, SERPINA7, MCTS1, HNRNPA3, NUP62, SLC38A10, LSM4, MAP3K4, TMEM260, TMED10, CILP,
NME4, SLF2, GATD3, TRMT61B, TCN1, STAMBP, ERBB3, CDKN1B, RAP1GAP, PAH, TOX3, AP1AR, SNRNP40, S100P, AHCYL1, KPTN, MACROD1, MARCKSL1, U2SURP, DUS1L, FAR2, XYLT1, FKTN, PLCB3, GSTA4,
KIF18B, CDH2, SERPINA1, RBBP8, PHB1, SLC9B2, PUS1, PCM1, SPOCK1, SORD, CDK1, APOB, VTI1B, SLC39A4, ARHGAP5, KLC1, FUT6, SLC43A1, INPP5A, SERPIND1, TUBG1, ITGB1BP1, RFC2, NRIP1, GLOD4,
MBTPS1, ALG6, RBM3, AGR2, APEH, PCYT2, SMC6, ABCD3, MGLL, SAA4, GK, GAMT, PKP4, PPM1H, NPC1, TRIM9, XPO1, NUBPL, PDCD5, RBKS, EXTL2, KANK1, TMEM165, GDPD3, DDX46,
STOML2, CERS1, DARS2, DUSP9, ANAPC1, AKR1D1, S100PBP, YKT6, APRT, S100A6, GLYAT, ABAT, ANGPTL8, VKORC1, IGF2, EXO1, RMDN1, THG1L, ARHGEF10L, MRPS2, LIPC, ERLIN2, ATXN1, UBAC1, MRPL34,
AGPAT5, DHRS2, PSIP1, IARS1, ACSL1, MRPS17, DNA2, TMEM121
